URB-597
Homo sapiens, Enrichr library LINCS L1000 Chem Pert Consensus Sigs

Set type: genes differentially expressed after treatment with a drug or compound
Resource: https://maayanlab.cloud/sigcom-lincs/#/Download

Up-regulated or higher (250):
ABCC3, ACTG2, ACTN1, ADORA2B, ADRB2, AIM2, AKR1B10, AKR1C1, AKR1C2, AKR1C3, ALDH2, ALDH3A1, ANG, AOC1, APH1A, AQP9, ARMCX2, ARMCX6, ATP10B, ATP11B, ATP8B1, BAX, BCL2A1, BLNK, BPIFA1,
BUB1, C1GALT1, CA8, CAPG, CASP1, CASP10, CCL13, CCL19, CCL20, CCNB1, CD14, CD2, CD3D, CD84, CD8A, CDC25B, CDK1, CEACAM5, CEACAM6, CEMIP, CES1, CH25H, CHI3L2, CHMP4A, CIAPIN1,
CKS2, CLCA1, CLEC7A, CLMN, COA3, COG7, COPA, CORO1A, CORO1C, CSTA, CSTB, CTSH, CXCL5, CXCL8, CYBA, CYP1B1, DACT1, DHRS7, DHRS9, DLGAP5, DNASE1L3, DPYD, DSP, DUOX2, ECT2,
ELF3, ELN, ENO2, EPHB2, EPHB3, EPS8L3, ESRP1, F2RL1, F5, FABP4, FCGBP, FCGR2B, FCN1, FGFBP1, FOXA2, FPR1, FSCN1, FXYD6, GALNT6, GCA, GCNT3, GMDS, GPR35, GPRC5A, GPX2,
GSTA4, HLA-DOB, HLA-DQA1, HMG20B, HNMT, HSD17B7, HSPA2, HSPA6, HSPH1, HYAL1, ICAM2, IFI30, IGFBP2, IL1RN, IL2RG, IL32, IPO13, ITGB4, ITM2C, KCTD12, KDELR3, KLK6, KRT14, KRT16, KRT20,
KRT6A, KYNU, LAD1, LAMB3, LAMC2, LCN2, LEFTY1, LGALS4, LITAF, LPAR6, LY6D, LY86, LYN, LYZ, MAD2L1, MAFB, MAP2K6, MAPK13, MFAP2, MLF1, MMP3, MMP7, MS4A1, MS4A6A, MSRB1,
MUC2, MUC5B, MYCL, NAGK, NCF2, NEBL, NFE2L3, NKX3-1, NOD2, NOX1, NPIPB3, NQO1, NSL1, PALLD, PAPSS2, PFN2, PHLDA2, PI3, PIR, PLBD1, PLCG2, PLEK2, PLEKHB1, PLXNA1, POPDC3,
PPFIBP2, PRKCQ, PROM1, PTBP3, QPCT, RAB32, RAD51AP1, RAMP1, RELB, RIPOR2, S100A11, S100A7, S100A8, S100A9, S100P, SCYL3, SDC1, SERPINA1, SERPINB1, SERPINB3, SERPINB4, SERPINB5, SERPINF1, SFN, SHTN1,
SKAP2, SLA, SLC12A2, SLC67A1, SLC6A14, SLC7A11, SLC7A7, SMAGP, SMC1A, SNX7, SOCS1, SPINK1, SPINK4, SPRR1A, SPRR1B, SPRR2B, SPRR3, STEAP1, STK38L, SULT1A1, SULT1A2, TCEAL4, TCF7, TCN1, TFF1,
TFF3, TGFBI, TLR2, TLR4, TMEM45A, TMPRSS4, TNFAIP8, TOP2A, TOX3, TP53I3, TRIM16, TRIM29, TRIP13, TTLL4, TUBB2A, TXNDC9, TYMP, UBE2E3, UCHL3, UPP1, VAMP8, WFDC2, ZNF274, ZNF721, ZW10

Down-regulated or lower (249):
NSG2 FLRT3 IL6ST IFIT1 SERPING1 CLC LRRFIP1 SEC14L1 NR3C1 TFRC ZNF304 CHGA MTA1 GNG11 SOX9 GBP1 NEFH LRRC17 MSLN GRIA2 DENND5A TRAM1 PDIA3 IDO1 RBPMS
STON1 LRIG1 TMEM230 CENPB OLFM1 TNFAIP6 IRF1 SCG3 CTNNAL1 PLAAT4 COPS2 LGALS3BP RFTN1 CADPS2 PTP4A1 PDE4B TOB1 CRISP3 ZFPM2 SCGB2A2 ZNF281 PDGFD DNAJA1 ATRN CHAC1
COL3A1 MAP7 PDZK1 GAS1 RCAN1 IFI44L DNAJA3 ARHGAP29 CA11 CADM1 LEF1 LIMCH1 DLC1 SYBU CA2 RNF11 STMN2 PCNA IFITM3 CTNND2 HECA F3 L1CAM DNAJC12 LPAR1
MEIS1 YME1L1 SERPINI1 DNAJC6 EPHA3 DIO2 E2F2 KIF5B PLK2 CCN1 BMP2 HOXC6 PKD2 NPY PCSK1 ENPEP ELANE FGG NFIB COL5A2 PAN2 TAC1 TRHDE RHOBTB3 MICAL2
MT1HL1 GNG12 MS4A3 IFITM1 PDZD2 ARID4B NR4A2 CLU GJA1 NLGN4X MT1E EPB41L3 NRN1 TCIM OGT PRKAR2B RET SEZ6L2 CDH6 EIF1AY RGCC OLFML2A ESRRG MKNK2 IGFBP5
AOX1 NEFM VAMP5 ADIRF FSTL1 LYST MT1F SCARB2 CPB1 ESF1 GATM MYLIP IRS2 VTN POSTN HSPA9 ADCY1 CXCL2 ZNF586 SLC30A1 PVALB ITPRID2 GLRB GPM6A SUCLG2
NPTX1 ATF3 MT1H CNN3 RTN2 ASNS KCNK3 PCBP2 LRP2 SLC38A2 TFPI2 CACNA1D ARHGAP44 KCNJ16 HSP90AB1 ATP1A2 SH3GL2 RPN2 AQP1 TRIM14 BDNF DSTN SCG2 ACAT1 MAP9
LAMB1 MXI1 CHGB RBM34 GSTM3 HBD LUM CITED2 SORD SIK1 ALDH6A1 REEP1 PTPRM GALNT2 NR2F1 LRRN3 SLBP WASF1 SLC26A2 RBP1 BTBD3 EDNRA SERPINA6 HSPA8 SSBP2
NLK KLF9 FOLR1 APBB2 VCAM1 ANOS1 HSPB8 CPM IVNS1ABP SNAP25 PODXL EHD3 GSTK1 AMOTL2 LGI1 ABCC4 SPARC NRXN3 THY1 DIRAS2 FMO1 PPP2R2B ADD3 BEX1 ENPP2
YES1 DDX3Y LY6E GNAS PPP1R15A GPC3 DKK3 SCGB1D2 DDX17 PLXNA2 ZNF83 SLC39A14 LOX KDM5D LEPR RGS1 PPP2R5E SLC4A4 AUH RGS5 PAX6 RFC1 ADGRL4 PRSS23
